BRD-K93011670
Homo sapiens, Harmonizome dataset LINCS L1000 CMAP Chemical Perturbation Consensus Signatures

Set type: small molecule perturbation
Association: gene-small molecule associations by differential expression of gene following small molecule perturbation
Measurement: gene expression by L1000 assay

Increased expression (54):
PSMF1 MARCO LILRB2 F11 CSNK2A1 FCHO1 BORCS6 RCL1 CCR1 CYBB RUNX1 GJB1 CP R3HDM1 AQP9 CYP26A1 GLUL PNPO PFKFB3 SERPINF2 VSIG4 CISH MS4A4A LGALS9 NSFL1C
C1RL ITGAM GNA15 DAAM2 NRG1 AFM SLC22A7 CFI TMEM45A RNF130 GAS7 MT2A SLC50A1 MAFB CERS6 UBE2G1 SERPINA7 CDK19 GUCY1A1 HAMP TUBA4A CYP4F2 ITIH3 ATG4A EXPH5
FCGR2A C2 PBX2P1 PON3

Decreased expression (49):
VPS28, EDF1, TGFBR2, POMT1, PLPP1, PNMA1, ANXA2, TBXT, SLC10A2, EIF1, PLEKHA8P1, NEFH, SLC16A4, GPR3, ST8SIA1, CACNA1G, KSR1, FLNC, COQ4, MNAT1, JHY, ARHGAP6, PSG6, ACTL7A, S100A6,
SEMA4G, RUSC2, MCF2, ENOX1, CCR7, ENPP1, CATSPERG, HABP4, ACTN2, CACNA1H, TPT1, AOC1, RAB11FIP5, CHFR, PSG3, PAPPA, ACE2, LIMA1, TRIP4, TENM3, DET1, PPIEL, C1orf105, TSHR
